Organism: Homo sapiens
Source: Enrichr library LINCS L1000 Chem Pert
Set type: genes differentially expressed after treatment with a drug or compound
Resource: https://clue.io/

Up-regulated or higher (110):
ANKRA2 AQP3 ARID4B ATF3 BCL6 BHLHE41 BIRC3 BMP7 BRCA1 BTG3 BUD23 CADM1 CCL5 CCN1 CD9 CDC25A CDKN1A CDKN1B CEBPG CENPU CEP135 CHIC2 CHMP4A CLGN CLK4
CMAHP CPA3 CRISPLD2 CSRP1 CSRP2 DDB2 DDIT3 DLX2 DMTF1 DNAJB2 DUSP1 DUSP5 EGR1 EGR2 EVI2A EZH2 FOS FOSL1 FOSL2 FOXO3 FSD1 GABARAPL1 GADD45A GADD45B GEM
GOLGA8A H1-2 IFRD1 IGF1R IGF2BP2 IGHMBP2 ING3 INPP1 JUN KHDC4 KRT17 LOC81691 MAFF NEAT1 NEMP1 NET1 NFKBIB NIBAN1 NKX3-1 ODC1 PAN2 PARP2 PKP1 PMAIP1 POLR3C
POMZP3 PPM1D PPP1R15A PPP2R3C PSMC3IP PTBP2 PTGDS PYROXD1 QKI RAD51C RBKS RELB RFC2 RIOK3 RNF115 SCGB2A2 SCYL3 SDC4 SERPINB2 SLC16A6 SNAPC1 SNHG32 TEX30 TIPARP TKTL1
TP63 TPSAB1 TPSB2 TUFT1 UBAP1 ZHX2 ZNF267 ZNF274 ZNF410 ZNF432

Down-regulated or lower (120):
DEFB1 PLOD1 RARRES1 DPYSL2 SERPINA3 OLFML3 SLC39A6 MLEC ENO1 SLC26A2 TCFL5 HSP90B1 B3GNT1 GDI2 LGALS3BP ZNF652 LTA4H NEBL HSPD1 CTDSPL ECHDC3 LRP8 NHERF1 CD24 ITGA6
CYB561 RAB40B CALU CRIM1 KIF20A FXYD5 IGKV4-1 FCGBP IFITM1 SLC16A1 ACTB TMT1A NQO1 SUMO2 CEACAM6 ATP5PD ALDH1A1 CCNG1 TUBB SPON1 IARS2 PLOD2 PRKAR1A ANXA4 TXN
HADHA BCL11A PXDN ALCAM CDH11 PLSCR4 TM4SF1 PEBP1 TSPAN13 CFB LXN JPT1 WIF1 IMPA2 HSPA8 CA12 PTGIS SELENBP1 WWTR1 B4GALT5 ITGA4 FEZ2 ARL4C PGM1 CLNS1A
HS3ST1 GNG11 ADD3 IGFBP5 RNASET2 ACLY ME1 CHI3L1 PCYOX1 SPP1 LAMB1 SCNN1A ADIRF SYNGR2 TIMP3 FABP5 PCK1 FABP4 CHST15 TKT COQ8A SEL1L3 LDHA SCD POLR1D
PSD3 PGK1 CD99 HSPA1A TBC1D16 SERPINE2 CLIC5 ZC3HAV1 IGFBP3 KCNJ2 ADAM10 CDH1 CFI PDZK1IP1 FASN UXS1 PRRG1 LASP1 YWHAZ CALD1

Set: LJP005 HCC515 24H-mitoxantrone-0.12
